Organism: Homo sapiens
Source: CM4AI KOLF21J CRISPRi Gene Perturbation Atlas, Harmonizome

Up-regulated genes (231):
CCL27, EBLN1, TRIM74, FOSB, AKAIN1, SLCO2B1, ASB12, TLE5, RAP1GAP, OR2A5, MINDY4B, VAV1, NYAP2, IFNL4, ARHGAP15, NCKAP1L, SGCZ, ECRG4, KRT15, FGFBP2, PROSER1, RDH8, CADPS, H1-8, SYT15,
CAPSL, ANKRD63, PRDM1, PCDHGB2, TESPA1, CXCL13, HRG, FNDC8, LRRIQ4, UCN2, KLRK1, SLC6A2, BRF1, S100B, ABCA4, C2orf66, DPM2, SLC51B, TTLL13, EIF3F, AZGP1, KCNK3, DCAF12L2, WNT8B, EBF3,
TUBA4B, CDS2, ALDH3A1, ASB17, SYCP2, PLEKHN1, GRAP2, C3orf80, SDHB, MSMP, C11orf42, ACTN2, NDUFAF5, RLBP1, TCIM, C20orf204, ZNF613, PPY, ATRN, ITPRID1, NLRP8, GNAT3, ENPP3, PRSS21, OGFOD3,
COL6A2, DLK2, AOC1, SUN5, IGFL3, NLRP3, GPAT2, KCNA7, PDE7B, RAVER2, MBD2, GIPC3, TACR2, CD8B2, AKR1C8, FAM171B, CDKN3, PLGLB2, SLITRK1, XPNPEP2, COMMD9, PRKD1, MAGEB17, CLEC18B, NCR2,
DHRS9, GYS2, SMC1A, DRD5, CHAD, LINGO3, GJA3, KLK2, MMP11, CGA, DRC5, FOXD4, NKX6-1, ACSM1, PTH2, PGBDF, CD1D, ADGRF5, MSLN, ZMYND12, GDPD2, LRTM3, WFIKKN2, FGG, CNTNAP4,
CCL5, GRHL1, TLR7, H4C3, IL1R2, SPATA3, COLEC10, BPIFB4, ADAD2, LDHAL6A, PEAK3, EDN2, OR7D2, TEKT1, CTRC, ANXA8, ACTL10, LTBP2, ATP1A2, ANKRD52, PLOD3, CERKL, PCDH12, SMIM1, ERFL,
CKM, SRSF5, NUDT18, NBEAL1, C9, EBF2, DNAAF6, H2BK1, CHTF8, CIB4, ZNF705B, CUL2, C11orf97, SIX6, SMIM45, MAJIN, BDKRB1, AMER3, MIA, NT5C1A, MYOT, GRIN3B, PPP2CA, KREMEN2, SCARA5,
RPS17, ZBED6, PAX8, CD68, LYPD5, LMX1B, GPBAR1, ATP13A4, TMC3, PPP1R14C, SPRR2A, CYP3A4, WFDC1, ADSL, PCDHA3, CYP19A1, GCSH, NSMCE4A, ULBP1, DNAJC22, CMTM2, GPR150, RBM24, SMIM24, P2RX2,
SFMBT1, ADAM2, GSTT2B, ASB15, S100A1, HSPB9, RAD51AP2, PLA2G5, MUC21, ASAP2, CEACAM21, KRT80, ITGB6, ARMCX5-GPRASP2, ARMC10, SOAT2, CAPNS2, THAP8, SSTR3, PNLDC1, ACSBG2, C11orf86, SLC17A8, DUT, NXNL1,
NPIPB9, AKR1C2, TAS2R60, ZNF558, BTBD16, CATSPERT

Silenced gene: DSCC1
